Organism: Homo sapiens
Source: Enrichr library LINCS L1000 Chem Pert
Set type: genes differentially expressed after treatment with a drug or compound
Resource: https://clue.io/

Up-regulated or higher (89):
- C11orf71 (chromosome 11 open reading frame 71)
- HOMER2 (homer scaffold protein 2)
- HSD17B11 (hydroxysteroid 17-beta dehydrogenase 11)
- BEX4 (brain expressed X-linked 4)
- CREB3L1 (cAMP responsive element binding protein 3 like 1)
- UTP14A (UTP14A small subunit processome component)
- HSPH1 (heat shock protein family H (Hsp110) member 1)
- CCNA2 (cyclin A2)
- DSN1 (DSN1 component of MIS12 kinetochore complex)
- IGHM (immunoglobulin heavy constant mu)
- VEGFB (vascular endothelial growth factor B)
- NREP (neuronal regeneration related protein)
- SERPINB13 (serpin family B member 13)
- ITGA4 (integrin subunit alpha 4)
- DICER1 (dicer 1, ribonuclease III)
- SLC5A6 (solute carrier family 5 member 6)
- LOC644450
- BRCA1 (BRCA1 DNA repair associated)
- JPT2 (Jupiter microtubule associated homolog 2)
- CDC40 (cell division cycle 40)
- ZNF586 (zinc finger protein 586)
- AKR1B1 (aldo-keto reductase family 1 member B)
- SRC (SRC proto-oncogene, non-receptor tyrosine kinase)
- BRD3OS (BRD3 opposite strand)
- PTMA (prothymosin alpha)
- VWA7 (von Willebrand factor A domain containing 7)
- HNF4G (hepatocyte nuclear factor 4 gamma)
- IGFBP1 (insulin like growth factor binding protein 1)
- REEP5 (receptor accessory protein 5)
- TCP10L3 (t-complex 10 like 3 (pseudogene))
- SLC27A3 (solute carrier family 27 member 3)
- MPIG6B (megakaryocyte and platelet inhibitory receptor G6b)
- RNF167 (ring finger protein 167)
- CBX3 (chromobox 3)
- CORO1A (coronin 1A)
- ZKSCAN5 (zinc finger with KRAB and SCAN domains 5)
- PHGDH (phosphoglycerate dehydrogenase)
- STIMATE (STIM activating enhancer)
- TAF4 (TATA-box binding protein associated factor 4)
- CDH3 (cadherin 3)
- PRCP (prolylcarboxypeptidase)
- MARS1 (methionyl-tRNA synthetase 1)
- NPM1 (nucleophosmin 1)
- DDX28 (DEAD-box helicase 28)
- BAP1 (BRCA1 associated deubiquitinase 1)
- RITA1 (RBPJ interacting and tubulin associated 1)
- WASHC3 (WASH complex subunit 3)
- KRT4 (keratin 4)
- LIMCH1 (LIM and calponin homology domains 1)
- CEP76 (centrosomal protein 76)
- GLUL (glutamate-ammonia ligase)
- ACTG1 (actin gamma 1)
- MELK (maternal embryonic leucine zipper kinase)
- ICAM3 (intercellular adhesion molecule 3)
- ITM2B (integral membrane protein 2B)
- FNBP1 (formin binding protein 1)
- FBXL12 (F-box and leucine rich repeat protein 12)
- TCERG1 (transcription elongation regulator 1)
- IKBKB (inhibitor of nuclear factor kappa B kinase subunit beta)
- NPAS2 (neuronal PAS domain protein 2)
- CCL25 (C-C motif chemokine ligand 25)
- HSP90B1 (heat shock protein 90 beta family member 1)
- IRS4 (insulin receptor substrate 4)
- CCR9 (C-C motif chemokine receptor 9)
- H4C4 (H4 clustered histone 4)
- DCAF10 (DDB1 and CUL4 associated factor 10)
- BSPRY (B-box and SPRY domain containing)
- SORBS3 (sorbin and SH3 domain containing 3)
- BCL6 (BCL6 transcription repressor)
- AURKA (aurora kinase A)
- PTK2B (protein tyrosine kinase 2 beta)
- JUN (Jun proto-oncogene, AP-1 transcription factor subunit)
- SH3BP5 (SH3 domain binding protein 5)
- CCDC59 (coiled-coil domain containing 59)
- PSIP1 (PC4 and SRSF1 interacting protein 1)
- NR2E3 (nuclear receptor subfamily 2 group E member 3)
- SRGN (serglycin)
- PRX (periaxin)
- UBQLN2 (ubiquilin 2)
- OGG1 (8-oxoguanine DNA glycosylase)
- RFC2 (replication factor C subunit 2)
- KXD1 (KxDL motif containing 1)
- FOSL2 (FOS like 2, AP-1 transcription factor subunit)
- SMYD3 (SET and MYND domain containing 3)
- CA4 (carbonic anhydrase 4)
- EDEM3 (ER degradation enhancing alpha-mannosidase like protein 3)
- ANGPTL2 (angiopoietin like 2)
- KIF18B (kinesin family member 18B)
- RPA1 (replication protein A1)

Down-regulated or lower (111):
CCL18, GAD2, ARMH3, NALF2, CHN2, COX7A2, TOR1A, EYA2, HLA-DQB1, CEP97, ELAVL4, CHD3, SLC35F6, MLF1, ATP2A3, ALDH7A1, B3GAT3, ARHGDIB, TRIM2, CCL5, C6orf62, BMAL1, TSKU, ARTN, CHL1,
CD81, EP300, ERGIC3, DAXX, EPB41L1, APBB2, GPRASP3, TP53BP2, FDFT1, ARHGAP25, B3GALT1, GNAT1, CRYAB, USP14, JMJD6, BCAR3, ANK2, GALE, ERAP1, CHIC2, ASB1, INAVA, DHRS7B, BMP6, CDHR5,
ATF4, ABCA5, SHC1, TMCO1, CACNA1I, FUBP1, C14orf93, CRB1, GZMK, DHX9, NENF, LSR, ANKRD12, EFNA4, FLAD1, ABCA6, METTL4, BBIP1, CACNB1, LPGAT1, HESX1, GPLD1, COPB2, CTAG2, DUSP3,
SUZ12, CEP164, ELK4, IL16, FMO2, IKBKB, STX4, CPNE3, ERBB2, BLOC1S1, KYAT3, POP4, STAT5B, BAHD1, RPAP1, BNC2, DSP, ERG, ADGRB1, NCK2, MISP, PPP1R17, CACNG2, ADAR, PIK3C3,
ZNF862, DNAAF2, WNT6, CES1P1, ARAP2, ELF4, DEGS1, PRKACA, CASP10, BLNK, AKT1

Set: CPC006 A549 24H-chemistry 2804-10.0
